Gene set: Indapamide
Species: Homo sapiens
Database: Enrichr library Proteomics Drug Atlas 2023
Set type: proteins whose abundance changes after treatment with a compound
Resource: https://www.nature.com/articles/s41587-022-01539-0

Up-regulated or higher (140):
YAP1, RNF145, ANKRD36C, JPT1, TIMM10, MED26, ACTL8, CYP1A1, TSPAN9, PRRG1, XRCC3, CLASRP, PDRG1, FBXW7, REX1BD, CDX2, RNF17, LYST, PFDN6, COA5, ARSK, CRCP, PTMA, TOR1AIP2, PEA15,
RASSF1, TNFRSF21, CIAO2B, RNF13, ZNF12, ATP5F1D, ARHGEF35, TIMM9, BOLA1, CHAC2, USP18, RPL26, NAPB, PDE9A, UBE2D3, RFNG, ZNF175, TTYH2, XTBD1, NDUFAB1, MED8, CFAP54, GINS4, DCTPP1, RPS26,
LYSMD2, ERH, CMSS1, DPP4, ATP6V1F, NDUFA3, ABTB2, RPGR, CFAP97, ZNF669, MAT1A, ZNF324, COL1A1, SMTN, SUMO2, BANF1, HLA-F, ZNF174, TPM4, KIAA0513, OBSL1, HOXB4, TENT5A, GSTA1, ANAPC16,
ELOC, POLR2J, DBI, NABP2, FYTTD1, UGT8, RASSF3, DCLRE1A, MED29, COMMD8, NGFR, MAZ, AHI1, IKZF5, MTPN, TIMM8A, FARP1, COA4, COPRS, SLC3A2, DNPH1, CLNS1A, RPE, AEN, GSKIP,
POLE4, TRIAP1, ARHGAP22, RBX1, DNAH6, PFDN5, NECTIN3, CKS2, ATP5PF, COX5A, SLC4A11, BID, DOCK11, SHLD2, CASKIN1, TIMM13, TPM3, EIF4EBP2, AP5S1, MLF1, BAG4, TRIM9, XBP1, SYN1, ZDHHC12,
LZIC, NEMP2, TIMM22, PPP1R2, TMSB10, TRIB3, N4BP2L2, BLOC1S4, SUMO1, RYBP, TPM2, GLCCI1, STC2, MED19, CYB5A

Down-regulated or lower (147):
- SHFL (shiftless antiviral inhibitor of ribosomal frameshifting)
- ABHD17A (abhydrolase domain containing 17A, depalmitoylase)
- FGD1 (FYVE, RhoGEF and PH domain containing 1)
- ALPK3 (alpha kinase 3)
- MT1F (metallothionein 1F)
- DGAT1 (diacylglycerol O-acyltransferase 1)
- TECPR2 (tectonin beta-propeller repeat containing 2)
- NDFIP1 (Nedd4 family interacting protein 1)
- DTNA (dystrobrevin alpha)
- VMA12 (vacuolar ATPase assembly factor VMA12)
- AKR1C2 (aldo-keto reductase family 1 member C2)
- TRPM4 (transient receptor potential cation channel subfamily M member 4)
- BHLHA15 (basic helix-loop-helix family member a15)
- SEMA3B (semaphorin 3B)
- TMEM98 (transmembrane protein 98)
- ZNF91 (zinc finger protein 91)
- TIMM8B (translocase of inner mitochondrial membrane 8 homolog B)
- TPPP (tubulin polymerization promoting protein)
- INPP5E (inositol polyphosphate-5-phosphatase E)
- VAMP8 (vesicle associated membrane protein 8)
- PUS10 (pseudouridine synthase 10)
- NAA80 (N-alpha-acetyltransferase 80, NatH catalytic subunit)
- TTC3 (tetratricopeptide repeat domain 3)
- ZNF337 (zinc finger protein 337)
- HMCN1 (hemicentin 1)
- PIP (prolactin induced protein)
- COL2A1 (collagen type II alpha 1 chain)
- CCDC28A (coiled-coil domain containing 28A)
- ZNF775 (zinc finger protein 775)
- HECW2 (HECT, C2 and WW domain containing E3 ubiquitin protein ligase 2)
- SLC44A2 (solute carrier family 44 member 2 (CTL2 blood group))
- GGT1 (gamma-glutamyltransferase 1)
- CAPN15 (calpain 15)
- BOK (BCL2 family apoptosis regulator BOK)
- SLC35B3 (solute carrier family 35 member B3)
- ZNF672 (zinc finger protein 672)
- SERPINE1 (serpin family E member 1)
- PGGT1B (protein geranylgeranyltransferase type I subunit beta)
- CCDC90B (coiled-coil domain containing 90B)
- TRIM39 (tripartite motif containing 39)
- FGB (fibrinogen beta chain)
- DTD2 (D-aminoacyl-tRNA deacylase 2)
- PCBD2 (pterin-4 alpha-carbinolamine dehydratase 2)
- RCOR1 (REST corepressor 1)
- TNNI3 (troponin I3, cardiac type)
- MCOLN2 (mucolipin TRP cation channel 2)
- SLC25A39 (solute carrier family 25 member 39)
- UQCRQ (ubiquinol-cytochrome c reductase complex III subunit VII)
- BMPR1B (bone morphogenetic protein receptor type 1B)
- KLF2 (KLF transcription factor 2)
- ADGRL1 (adhesion G protein-coupled receptor L1)
- CDKN1A (cyclin dependent kinase inhibitor 1A)
- FAAP24 (FA core complex associated protein 24)
- HEATR5A (HEAT repeat containing 5A)
- TTYH3 (tweety family member 3)
- D2HGDH (D-2-hydroxyglutarate dehydrogenase)
- TRIM2 (tripartite motif containing 2)
- SLC30A3 (solute carrier family 30 member 3)
- SSR3 (signal sequence receptor subunit 3)
- PLEKHB1 (pleckstrin homology domain containing B1)
- ZNF263 (zinc finger protein 263)
- ESPN (espin)
- MGMT (O-6-methylguanine-DNA methyltransferase)
- PFKFB4 (6-phosphofructo-2-kinase/fructose-2,6-biphosphatase 4)
- TICAM1 (TIR domain containing adaptor molecule 1)
- ELOVL6 (ELOVL fatty acid elongase 6)
- FSTL3 (follistatin like 3)
- ARHGEF40 (Rho guanine nucleotide exchange factor 40)
- THBS2 (thrombospondin 2)
- PEMT (phosphatidylethanolamine N-methyltransferase)
- RASA4 (RAS p21 protein activator 4)
- NOTCH3 (notch receptor 3)
- SRD5A3 (steroid 5 alpha-reductase 3)
- RMDN2 (regulator of microtubule dynamics 2)
- AP4M1 (adaptor related protein complex 4 subunit mu 1)
- RNASEL (ribonuclease L)
- EPB41L1 (erythrocyte membrane protein band 4.1 like 1)
- ZDHHC8 (zDHHC palmitoyltransferase 8)
- HSPA8 (heat shock protein family A (Hsp70) member 8)
- COL11A1 (collagen type XI alpha 1 chain)
- CTDSPL (CTD small phosphatase like)
- PBX3 (PBX homeobox 3)
- PCDH1 (protocadherin 1)
- TRMO (tRNA methyltransferase O)
- EIF5A2 (eukaryotic translation initiation factor 5A2)
- PPP1R15A (protein phosphatase 1 regulatory subunit 15A)
- NAGS (N-acetylglutamate synthase)
- B4GAT1 (beta-1,4-glucuronyltransferase 1)
- ENOX1 (ecto-NOX disulfide-thiol exchanger 1)
- ITGAM (integrin subunit alpha M)
- RAB30 (RAB30, member RAS oncogene family)
- ACTB (actin beta)
- UNKL (unk like zinc finger)
- MLXIPL (MLX interacting protein like)
- TNFSF9 (TNF superfamily member 9)
- KMT2C (lysine methyltransferase 2C)
- PHLDB3 (pleckstrin homology like domain family B member 3)
- LAMA3 (laminin subunit alpha 3)
- SLC39A4 (solute carrier family 39 member 4)
- DCBLD1 (discoidin, CUB and LCCL domain containing 1)
- KMT2B (lysine methyltransferase 2B)
- ZER1 (zyg-11 related cell cycle regulator)
- PSMB10 (proteasome 20S subunit beta 10)
- DOCK3 (dedicator of cytokinesis 3)
- ADIRF (adipogenesis regulatory factor)
- STEAP2 (STEAP2 metalloreductase)
- ACTBL2 (actin beta like 2)
- CCDC167 (coiled-coil domain containing 167)
- GSTM5 (glutathione S-transferase mu 5)
- AZGP1 (alpha-2-glycoprotein 1, zinc-binding)
- IQCE (IQ motif containing E)
- AASDH (aminoadipate-semialdehyde dehydrogenase)
- ABCC3 (ATP binding cassette subfamily C member 3)
- ACP6 (acid phosphatase 6, lysophosphatidic)
- SENP2 (SUMO specific peptidase 2)
- PAQR7 (progestin and adipoQ receptor family member 7)
- CCDC82 (coiled-coil domain containing 82)
- FHIT (fragile histidine triad diadenosine triphosphatase)
- CCDC77 (coiled-coil domain containing 77)
- MYOM3 (myomesin 3)
- RNF111 (ring finger protein 111)
- MID2 (midline 2)
- CSNK1G3 (casein kinase 1 gamma 3)
- FAN1 (FANCD2 and FANCI associated nuclease 1)
- SPEG (striated muscle enriched protein kinase)
- SLC27A1 (solute carrier family 27 member 1)
- ITPRIPL2 (ITPRIP like 2)
- TMEM208 (transmembrane protein 208)
- FN1 (fibronectin 1)
- DEDD (death effector domain containing)
- CCDC73 (coiled-coil domain containing 73)
- AKAP6 (A-kinase anchoring protein 6)
- INHBA (inhibin subunit beta A)
- RAB27B (RAB27B, member RAS oncogene family)
- PLEKHA3 (pleckstrin homology domain containing A3)
- ZBTB4 (zinc finger and BTB domain containing 4)
- KPNA5 (karyopherin subunit alpha 5)
- LANCL3 (LanC like family member 3)
- IFIT3 (interferon induced protein with tetratricopeptide repeats 3)
- FBXL15 (F-box and leucine rich repeat protein 15)
- ABTB1 (ankyrin repeat and BTB domain containing 1)
- RNF126 (ring finger protein 126)
- TIMP2 (TIMP metallopeptidase inhibitor 2)
- KLHL23 (kelch like family member 23)
- ADAMTS14 (ADAM metallopeptidase with thrombospondin type 1 motif 14)
- MUC16 (mucin 16, cell surface associated)
- KDELR1 (KDEL endoplasmic reticulum protein retention receptor 1)
